# MGS761 Murine age12wk left ventricle pravastatin treated v WT GSE23101

Organism: Mus musculus
Source: Enrichr library SysMyo Muscle Gene Sets
Set type: genes differentially expressed in disease samples or models against controls
Resource: http://sys-myo.rhcloud.com/

Up-regulated or higher (126):
- 1110002E22Rik (RIKEN cDNA 1110002E22 gene)
- Abce1 (ATP-binding cassette, sub-family E member 1)
- Abhd15 (abhydrolase domain containing 15)
- Airim (AFG2 interacting ribosome maturation factor)
- Akap11 (A kinase anchor protein 11)
- Ap1ar (adaptor-related protein complex 1 associated regulatory protein)
- Arf3 (ARF GTPase 3)
- Arl6ip6 (ADP-ribosylation factor-like 6 interacting protein 6)
- Arrdc2 (arrestin domain containing 2)
- Atoh7 (atonal bHLH transcription factor 7)
- Atp7a (ATPase, copper transporting, alpha polypeptide)
- Becn1 (beclin 1, autophagy related)
- Blcap (bladder cancer associated protein)
- Cdc25c (cell division cycle 25C)
- Cdrt4 (CMT1A duplicated region transcript 4)
- Cep20 (centrosomal protein 20)
- Clcn3 (chloride channel, voltage-sensitive 3)
- Clic3 (chloride intracellular channel 3)
- Cnmd (chondromodulin)
- Cnot8 (CCR4-NOT transcription complex, subunit 8)
- Cnpy3 (canopy FGF signaling regulator 3)
- Cnst (consortin, connexin sorting protein)
- Colgalt2 (collagen beta(1-O)galactosyltransferase 2)
- Cstf2t (cleavage stimulation factor, 3' pre-RNA subunit 2, tau)
- Ctps1 (cytidine 5'-triphosphate synthase 1)
- Cul5 (cullin 5)
- D330050G23Rik (RIKEN cDNA D330050G23 gene)
- Ddx42 (DEAD box helicase 42)
- Dhdh (dihydrodiol dehydrogenase)
- Dhx9 (DExH-box helicase 9)
- Dip2c (disco interacting protein 2 homolog C)
- Dnajb11 (DnaJ heat shock protein family (Hsp40) member B11)
- Dync1li2 (dynein, cytoplasmic 1 light intermediate chain 2)
- Efr3a (EFR3 homolog A)
- Fam168b (family with sequence similarity 168, member B)
- Fam174b (family with sequence similarity 174, member B)
- Fhip2b (FHF complex subunit HOOK interacting protein 2B)
- Fyttd1 (forty-two-three domain containing 1)
- Gm10010 (predicted gene 10010)
- Gnai3 (G protein subunit alpha i3)
- Hnrnpab (heterogeneous nuclear ribonucleoprotein A/B)
- Hnrnpul2 (heterogeneous nuclear ribonucleoprotein U-like 2)
- Ice1 (interactor of little elongation complex ELL subunit 1)
- Ift88os (intraflagellar transport 88, opposite strand)
- Inafm2 (InaF motif containing 2)
- Inmt (indolethylamine N-methyltransferase)
- Ip6k3 (inositol hexaphosphate kinase 3)
- Ipo5 (importin 5)
- Kcnj5 (potassium inwardly-rectifying channel, subfamily J, member 5)
- Khsrp (KH-type splicing regulatory protein)
- Klf6 (Kruppel-like transcription factor 6)
- Klhl21 (kelch-like 21)
- Leprot (leptin receptor overlapping transcript)
- Macir (macrophage immunometabolism regulator)
- Magi3 (membrane associated guanylate kinase, WW and PDZ domain containing 3)
- Map4k3 (mitogen-activated protein kinase kinase kinase kinase 3)
- Mcur1 (mitochondrial calcium uniporter regulator 1)
- Mid1ip1 (Mid1 interacting protein 1 (gastrulation specific G12-like (zebrafish)))
- Msx2 (msh homeobox 2)
- Mtmr12 (myotubularin related protein 12)
- Mtx3 (metaxin 3)
- Nmi (N-myc (and STAT) interactor)
- Myocd (myocardin)
- Nolc1 (nucleolar and coiled-body phosphoprotein 1)
- Nr1d2 (nuclear receptor subfamily 1, group D, member 2)
- Obi1 (ORC ubiquitin ligase 1)
- Pafah1b2 (platelet-activating factor acetylhydrolase, isoform 1b, subunit 2)
- Pdia3 (protein disulfide isomerase associated 3)
- Pdpk1 (3-phosphoinositide dependent protein kinase 1)
- Pdzd4 (PDZ domain containing 4)
- Pgm5 (phosphoglucomutase 5)
- Phxr4 (per-hexamer repeat gene 4)
- Pip5k1a (phosphatidylinositol-4-phosphate 5-kinase, type 1 alpha)
- Polr1e (polymerase (RNA) I polypeptide E)
- Ppara (peroxisome proliferator activated receptor alpha)
- Ppp4r2 (protein phosphatase 4, regulatory subunit 2)
- Prepl (prolyl endopeptidase-like)
- Prkaa2 (protein kinase, AMP-activated, alpha 2 catalytic subunit)
- Psmd11 (proteasome (prosome, macropain) 26S subunit, non-ATPase, 11)
- Pum2 (pumilio RNA-binding family member 2)
- Qki (quaking, KH domain containing RNA binding)
- R3hdm4 (R3H domain containing 4)
- Rab8b (RAB8B, member RAS oncogene family)
- Rai2 (retinoic acid induced 2)
- Rapgef5 (Rap guanine nucleotide exchange factor (GEF) 5)
- Rarb (retinoic acid receptor, beta)
- Rasa3 (RAS p21 protein activator 3)
- Rcn1 (reticulocalbin 1)
- Rnf139 (ring finger protein 139)
- Sde2 (SDE2 telomere maintenance homolog (S. pombe))
- Senp5 (SUMO/sentrin specific peptidase 5)
- Slc22a1 (solute carrier family 22 (organic cation transporter), member 1)
- Slc30a5 (solute carrier family 30 (zinc transporter), member 5)
- Smad5 (SMAD family member 5)
- Smarcc2 (SWI/SNF related BAF chromatin remodeling complex subunit C2)
- Snapc1 (small nuclear RNA activating complex, polypeptide 1)
- Sntb2 (syntrophin, basic 2)
- Socs5 (suppressor of cytokine signaling 5)
- Socs6 (suppressor of cytokine signaling 6)
- Spmip9 (sperm microtubule inner protein 9)
- Ss18l1 (SS18, nBAF chromatin remodeling complex subunit like 1)
- Ssr3 (signal sequence receptor, gamma)
- Stx12 (syntaxin 12)
- Stx16 (syntaxin 16)
- Stx7 (syntaxin 7)
- Stxbp3 (syntaxin binding protein 3)
- Taf5l (TATA-box binding protein associated factor 5 like)
- Taok1 (TAO kinase 1)
- Tiprl (TIP41, TOR signalling pathway regulator-like (S. cerevisiae))
- Tm9sf3 (transmembrane 9 superfamily member 3)
- Tmem245 (transmembrane protein 245)
- Tmem65 (transmembrane protein 65)
- Tnfaip8 (tumor necrosis factor, alpha-induced protein 8)
- Tvp23b (trans-golgi network vesicle protein 23B)
- Ube2g1 (ubiquitin-conjugating enzyme E2G 1)
- Ubr1 (ubiquitin protein ligase E3 component n-recognin 1)
- Usp47 (ubiquitin specific peptidase 47)
- Usp7 (ubiquitin specific peptidase 7)
- Vgll2 (vestigial like family member 2)
- Vps26a (VPS26 retromer complex component A)
- Wdr13 (WD repeat domain 13)
- Wdr82 (WD repeat domain containing 82)
- Wwc2 (WW, C2 and coiled-coil domain containing 2)
- Zbtb43 (zinc finger and BTB domain containing 43)
- Zcchc2 (zinc finger, CCHC domain containing 2)
- Zfp946 (zinc finger protein 946)

Study: GSE23101
